Organism: Homo sapiens
Source: Enrichr library LINCS L1000 Chem Pert
Set type: genes differentially expressed after treatment with a drug or compound
Resource: https://clue.io/

Up-regulated or higher (184):
AASS ABCC6 ABR ACAA2 ADCY2 ADH5 AK2 AKAP8L AKAP9 ALG12 AMT AMZ2 ANKRA2 ANXA11 AP2S1 APEH AQP1 ARHGAP12 ASRGL1 ATP6V0A1 AURKA B4GALT4 BAP1 BAX BCL2L14
BCR BEX4 BRD3OS BSPRY BTBD7 BTD C11ORF48 C11orf71 C2CD2L C3 CAPRIN1 CARMIL1 CBLL1 CCDC59 CCL25 CCND2 CD33 CD4 CDC14B CDH3 CDHR1 CEP68 CEP76 CFH CGREF1
CIB2 CLDN7 CLEC16A CLN5 CLU CNTNAP2 COIL COPS7B COPS8 COPZ2 COQ8A CTNNAL1 CUL9 CXCR4 CYLD CYP2E1 CYP2R1 CYP2W1 DCTD DDX28 DENR DICER1 DKFZP434A062 DLEC1 DNAH9
DPM2 DTL EDEM3 EHMT1 EI24 ENPP1 ENSA ENTREP3 EPHA3 EPM2A EPOR ERLIN1 ESR1 ETV2 EXOG FAM131B FAM234B FBXO9 FKBP1A FN1 FOXC2 GBP2 GOLGA2 GPC1 GRID2
GRIK1 GRIN1 GYS1 HADHA HFE HLA-DRA HNF4G HOMER2 HS3ST3A1 HSP90B1 IGHM ISYNA1 ITGA2 ITGA4 ITM2B ITSN2 JMJD7 JPT2 KAZN KDM6A KIF18B KLHL21 KXD1 LAMP2 LGMN
LIMCH1 LINC00115 LOXL1 MAIP1 MEAK7 MELK MIA2 MPIG6B NABP1 NCKAP1 NEMP1 NOS3 NPBWR2 NPHP4 NPRL2 NR2F6 NREP ODR4 OGFRL1 P4HA2 PHGDH PHKB PKLR PKP3 PMVK
PRCP PRPF18 PTK2B PTMA RAD50 RAP2A REEP4 RETREG2 RFC2 RITA1 SLC19A4P SLC27A3 SMC1A SNCA STIMATE STX1A SUB1 TAF4 TAFAZZIN TBC1D1 TBX10 TLCD3A TMEM258 TNK2 TP53BP1
TRIM13 UBE2C UBE2L6 UBE3B UBQLN2 VWA7 ZNF407 ZNF586 ZW10

Down-regulated or lower (64):
RTN2, ASMT, EYA2, CHD3, C9, EFCAB14, BHMT2, UBE3C, AOAH, ETV6, B4GALT1, CCN2, SHLD2, PPP1R17, BBS4, ST7, PSMB10, DNAJC16, HTR3A, CD7, POLR2K, LPAR2, ADAM3A, WSB1, GH1,
EPB41L2, COBLL1, ZNHIT3, ABCC10, NR5A1, DAG1, ENOPH1, SMARCC1, EGFR, MRPL19, CEP83, ZNHIT6, CTNNA1, JMJD6, ZYX, SESN1, OPLAH, C19orf53, BIRC3, DDX19A, CEMP1, DNAJB1, ELK4, NR5A2, BCL7A,
PCM1, ZSCAN12, NT5DC2, CDH2, NALF2, IL9R, ZNF79, LPGAT1, ZSCAN16, EPRS1, ZZEF1, DSP, NPR2, GUSBP11

Set: CPC006 NOMO1 6H-chemistry 2804-10.0
